Organism: Homo sapiens
Source: Enrichr library LINCS L1000 Chem Pert Consensus Sigs
Set type: genes differentially expressed after treatment with a drug or compound
Resource: https://maayanlab.cloud/sigcom-lincs/#/Download

Up-regulated or higher (246):
A2M, ABITRAM, ABLIM1, AEBP1, AHNAK2, ALDH1A1, ALDH5A1, ALOX5, AMDHD2, ANGPT2, APOL3, AQP3, ARHGDIB, ASPH, ASPN, ATF5, ATP6V1D, BANF1, BCLAF1, BIRC5, BPHL, C1RL, CALD1, CALM3, CALML5,
CAPN1, CAPZB, CAST, CAV1, CCL13, CCL19, CCL2, CD14, CD27, CD59, CDC25A, CDH2, CDK2AP1, CFAP298, CHN1, CHST1, CIAO3, CNBP, CNN3, COL3A1, COL4A5, CP, CRIP2, CRISP3, CSF2RB,
CSRP2, CUL1, CXADR, CXCL10, CXCL14, CXCL9, DACH1, DIO2, DKK1, DNAJC9, DNMT3A, DPYD, DRC9, DSG1, E2F5, ECPAS, EIF3E, EIF4G1, ELP1, ELP5, ENAH, EPHA3, EREG, EXOSC4, F12,
F13A1, FABP7, FASN, FLI1, FOXC1, FPGS, FST, FYB1, GASK1B, GBP1, GIMAP4, GIMAP6, GJA1, GNAS, GOLGA8A, GPNMB, GPRC5B, GRB14, GRB7, GRWD1, GSTT1, GUCY1A1, HEATR1, HIGD2A, HLA-DQA1,
HNRNPAB, HOMER3, HOXB2, HOXB7, HSP90AA1, ID3, IKBKE, IL13RA2, IL27RA, ITPR1, IVL, JAG1, KCTD12, KLK10, KLK5, KLK7, KRT10, KRT16, KRT17, KRT2, KRT5, KRT6A, LAPTM4B, LCK, LIMCH1,
LMO3, LRIG1, LTB, LTF, LY6D, MAFB, MAGEA12, MAGEA3, MAGEA6, MAP7, MARCKS, MEOX2, MET, MFAP2, MGP, MMP10, MMP12, MPDU1, MREG, MRPS16, MRPS2, MRPS28, MRPS34, MRPS7, MRTO4,
MXRA5, MYBL2, NEBL, NFIB, NOP16, NOP56, NR1H2, NRN1, NRXN3, NUP62, NUP85, PAICS, PALMD, PDAP1, PEA15, PFN2, PHKA1, PI3, PITX1, PLAAT3, PLEKHA1, PLK1, PLSCR3, PMEPA1, POSTN,
POU2AF1, PPL, PRKAR2B, PRKCD, PRPF19, PRR7, PRRX1, PSCA, PTGES2, PTP4A3, PTPRZ1, PUF60, RAD23B, RDX, RGCC, RGS4, RGS5, RHCG, RIPK4, RNF167, RORA, RRP8, RRS1, S100A10, S100A2,
SAMD4A, SCGB2A2, SCO2, SERPINB3, SERPINB4, SERPINB5, SH3GLB2, SH3TC1, SLC27A3, SLPI, SMAD1, SMC1A, SNRNP70, SNTB2, SORBS2, SPARCL1, SPRR1B, SRSF1, SRSF5, STAG3, SULF1, TACSTD2, TAGLN2, TBC1D4, TCEAL9,
TCF4, TCL1A, THY1, TLR4, TMEM126B, TMEM45A, TNFSF10, TOX, TRIM2, TRIP13, TUBB2A, TUBB4B, UBE2E3, UFC1, VANGL1, WEE1, WFDC2, WSB2, ZBED5, ZIC1, ZNF395

Down-regulated or lower (242):
ABCA8, ACAT2, ACKR3, ADCY3, ADCY9, ADGRG6, ADIRF, AFTPH, AHR, AHSP, AKR1C3, ALAS2, ANPEP, AOC1, AOX1, ARHGEF2, ARID4A, ARMCX1, ARMCX3, ASNS, ATP2B1, ATP6V1B2, ATP8B1, BACH1, BASP1,
BTAF1, CA12, CA4, CAPG, CCNA1, CCNG2, CDK17, CDKN1A, CDKN1C, CFD, CHN2, CHST2, CLDN10, CLGN, CLIC1, CLIC4, COPG1, COX7A2, CRISPLD2, CTH, CXCL12, CYP1B1, DDIT3, DDIT4, DENND1B,
DHRS2, DIXDC1, DKK3, DLK1, DNAJA3, DNAJB1, DNAJB14, DNAJB4, DNAJB9, DNAJC6, DSE, DUSP5, EDEM1, EIF1AY, EIF5A, ENPP1, ERLIN2, EXT1, FBXO11, FBXW12, FDFT1, FECH, FEZ1, FGFR1, FKBP1B,
FOSL2, FOXO4, FTH1, FUT8, G0S2, GABARAPL1, GALNT10, GALNT14, GALNT6, GATA6, GDF15, GLA, GLRX, GLUD1, GNE, GNPTAB, GPR137B, HBB, HBD, HERPUD1, HK2, HMG20B, HMGCR, HMOX1, HSD17B11,
HSPA13, HSPA1A, HSPA2, IFI6, IFIT3, IFITM1, IL6, INHBA, INSIG1, ITFG1, KBTBD11, KDM5B, KDM5D, KRT19, LAMP5, LAPTM4A, LGALS1, LPIN1, LPXN, LRP12, LXN, LYZ, MAGED1, MAGED2, MAGT1,
MAMLD1, MANF, MAP1LC3B, MAPKAPK5, MED13L, MGLL, MMD, MN1, MT1E, MT1F, MT1G, MT1H, MT1HL1, MT1M, MT1X, MT2A, MTHFD2, NANOG, NANS, NEU1, NFIL3, NKG7, NOTCH2NLA, NPC1, NPTX2,
NSDHL, NT5E, NTS, NUCB2, OSBP, OSBPL8, PAQR3, PCK2, PDGFC, PEG3, PHGDH, PIKFYVE, PIP4K2A, PLAC8, PLEKHB2, PLIN2, PPM1B, PPP1R3C, PROM1, PRPS2, PSMD2, PTER, PTX3, QPRT, RAB11FIP1,
RAB9A, RBP1, RGS1, RGS10, RGS2, RHOB, RPS4Y1, RRAS2, SAT1, SATB2, SEL1L, SERPINA1, SERTAD2, SGK1, SH3YL1, SIK1, SKAP2, SLC16A6, SLC1A4, SLC25A37, SLC30A1, SLC4A1, SLC7A11, SLC7A5, SPINT2,
SRC, SRGN, SSR4, SST, ST18, STAR, SUCO, SUPV3L1, SUZ12, TBL1X, TBX3, TCF21, TFPI, TGIF1, TIMM9, TIPARP, TM9SF3, TMED2, TMEM41B, TRH, TSC22D1, TSC22D3, TSPAN13, TSPAN7, TVP23B,
TXNIP, TYROBP, UBE2B, UFL1, UFM1, VAT1, XBP1, XK, XPOT, XYLT1, ZBTB10, ZNF160, ZNF217, ZNF329, ZNF586, ZNF587, ZSCAN18

Gene list: MW-MITF28
